Organism: Homo sapiens
Source: Enrichr library LINCS L1000 Chem Pert
Set type: genes differentially expressed after treatment with a drug or compound
Resource: https://clue.io/

Up-regulated or higher (62):
- AAK1 (AP2 associated kinase 1)
- ABCA6 (ATP binding cassette subfamily A member 6)
- ACTG1 (actin gamma 1)
- ADRA2A (adrenoceptor alpha 2A)
- ADRA2B (adrenoceptor alpha 2B)
- AGAP2 (ArfGAP with GTPase domain, ankyrin repeat and PH domain 2)
- AP1M2 (adaptor related protein complex 1 subunit mu 2)
- APOE (apolipoprotein E)
- AQP1 (aquaporin 1 (Colton blood group))
- ARHGAP19 (Rho GTPase activating protein 19)
- ARHGAP22 (Rho GTPase activating protein 22)
- ARIH2 (ariadne RBR E3 ubiquitin protein ligase 2)
- ARPC2 (actin related protein 2/3 complex subunit 2)
- ARRB2 (arrestin beta 2)
- ASB4 (ankyrin repeat and SOCS box containing 4)
- ATG9A (autophagy related 9A)
- ATP5F1D (ATP synthase F1 subunit delta)
- ATP6V1C1 (ATPase H+ transporting V1 subunit C1)
- BAP1 (BRCA1 associated deubiquitinase 1)
- BNC2 (basonuclin zinc finger protein 2)
- C10orf95 (chromosome 10 open reading frame 95)
- CACNG4 (calcium voltage-gated channel auxiliary subunit gamma 4)
- CACNG5 (calcium voltage-gated channel auxiliary subunit gamma 5)
- CALM1 (calmodulin 1)
- CAPZA2 (capping actin protein of muscle Z-line subunit alpha 2)
- CARMIL1 (capping protein regulator and myosin 1 linker 1)
- CASP10 (caspase 10)
- CCHCR1 (coiled-coil alpha-helical rod protein 1)
- CCL5 (C-C motif chemokine ligand 5)
- CCR9 (C-C motif chemokine receptor 9)
- CDC40 (cell division cycle 40)
- CREB3L1 (cAMP responsive element binding protein 3 like 1)
- DDIT4 (DNA damage inducible transcript 4)
- DICER1 (dicer 1, ribonuclease III)
- DNAI2 (dynein axonemal intermediate chain 2)
- DNAJB4 (DnaJ heat shock protein family (Hsp40) member B4)
- DNTTIP2 (deoxynucleotidyltransferase terminal interacting protein 2)
- DOCK6 (dedicator of cytokinesis 6)
- EHMT1 (euchromatic histone lysine methyltransferase 1)
- EIF4B (eukaryotic translation initiation factor 4B)
- EPS8L1 (EPS8 signaling adaptor L1)
- GAA (alpha glucosidase)
- GATA1 (GATA binding protein 1)
- GJB3 (gap junction protein beta 3)
- HEBP1 (heme binding protein 1)
- HLF (HLF transcription factor, PAR bZIP family member)
- HSD17B11 (hydroxysteroid 17-beta dehydrogenase 11)
- ICOS (inducible T cell costimulator)
- IDH3A (isocitrate dehydrogenase (NAD(+)) 3 catalytic subunit alpha)
- ITGB3BP (integrin subunit beta 3 binding protein)
- NARS1 (asparaginyl-tRNA synthetase 1)
- P2RY14 (purinergic receptor P2Y14)
- PPP2R5D (protein phosphatase 2 regulatory subunit B'delta)
- PTK2B (protein tyrosine kinase 2 beta)
- RAI14 (retinoic acid induced 14)
- RBCK1 (RANBP2-type and C3HC4-type zinc finger containing 1)
- RBMX (RNA binding motif protein X-linked)
- SH3BP5 (SH3 domain binding protein 5)
- SLC5A6 (solute carrier family 5 member 6)
- STK39 (serine/threonine kinase 39)
- XYLB (xylulokinase)
- ZNF329 (zinc finger protein 329)

Down-regulated or lower (23):
- GAPVD1 (GTPase activating protein and VPS9 domains 1)
- GFPT1 (glutamine--fructose-6-phosphate transaminase 1)
- BMAL1 (basic helix-loop-helix ARNT like 1)
- NOSIP (nitric oxide synthase interacting protein)
- ATXN7L1 (ataxin 7 like 1)
- NTRK2 (neurotrophic receptor tyrosine kinase 2)
- GPAA1 (glycosylphosphatidylinositol anchor attachment 1)
- ITSN1 (intersectin 1)
- ALOX5 (arachidonate 5-lipoxygenase)
- SGF29 (SAGA complex associated factor 29)
- GABBR1 (gamma-aminobutyric acid type B receptor subunit 1)
- NFIB (nuclear factor I B)
- CAPRIN1 (cell cycle associated protein 1)
- GALE (UDP-galactose-4-epimerase)
- GP1BA (glycoprotein Ib platelet subunit alpha)
- ALDOA (aldolase, fructose-bisphosphate A)
- TOX4 (TOX high mobility group box family member 4)
- TBC1D1 (TBC1 domain family member 1)
- DIAPH1 (diaphanous related formin 1)
- SMNDC1 (survival motor neuron domain containing 1)
- BLMH (bleomycin hydrolase)
- RASA1 (RAS p21 protein activator 1)
- IFT81 (intraflagellar transport 81)

Gene list: CPC006 SW620 6H-BRD-K66792149-11.1
